# BRD-K31883641

Organism: Homo sapiens
Source: Harmonizome dataset LINCS L1000 CMAP Chemical Perturbation Consensus Signatures
Set type: small molecule perturbation
Association: gene-small molecule associations by differential expression of gene following small molecule perturbation
Measurement: gene expression by L1000 assay

Increased expression (46):
- XIC (X chromosome inactivation center)
- MTNR1A (melatonin receptor 1A)
- CHRNG (cholinergic receptor nicotinic gamma subunit)
- MCOLN1 (mucolipin TRP cation channel 1)
- ALDOA (aldolase, fructose-bisphosphate A)
- OR7A10 (olfactory receptor family 7 subfamily A member 10)
- EPHA3 (EPH receptor A3)
- ATP5ME (ATP synthase membrane subunit e)
- GNRH1 (gonadotropin releasing hormone 1)
- PCDHGB4 (protocadherin gamma subfamily B, 4)
- TCL1B (TCL1 family AKT coactivator B)
- PSMD9 (proteasome 26S subunit, non-ATPase 9)
- LMNA (lamin A/C)
- CELA2B (chymotrypsin like elastase 2B)
- FGFR2 (fibroblast growth factor receptor 2)
- TEAD3 (TEA domain transcription factor 3)
- LZTS1 (leucine zipper tumor suppressor 1)
- F13B (coagulation factor XIII B chain)
- LYN (LYN proto-oncogene, Src family tyrosine kinase)
- CLIP3 (CAP-Gly domain containing linker protein 3)
- MAEA (macrophage erythroblast attacher, E3 ubiquitin ligase)
- GGTLC2 (gamma-glutamyltransferase light chain 2)
- PDE9A (phosphodiesterase 9A)
- OSGIN2 (oxidative stress induced growth inhibitor family member 2)
- USE1 (unconventional SNARE in the ER 1)
- ZNF667 (zinc finger protein 667)
- KLK14 (kallikrein related peptidase 14)
- TRMT44 (tRNA methyltransferase 44 homolog)
- CRP (C-reactive protein)
- GPRC5C (G protein-coupled receptor class C group 5 member C)
- TNS1 (tensin 1)
- GAB2 (GRB2 associated binding protein 2)
- NUDT11 (nudix hydrolase 11)
- WFDC8 (WAP four-disulfide core domain 8)
- NSD3 (nuclear receptor binding SET domain protein 3)
- SPATA31F2P (SPATA31 subfamily F member 2, pseudogene)
- PCDH17 (protocadherin 17)
- IMPDH2 (inosine monophosphate dehydrogenase 2)
- GPR143 (G protein-coupled receptor 143)
- FMO3 (flavin containing dimethylaniline monoxygenase 3)
- TNC (tenascin C)
- PLPP1 (phospholipid phosphatase 1)
- KDM5C (lysine demethylase 5C)
- GAREM1 (GRB2 associated regulator of MAPK1 subtype 1)
- IL18BP (interleukin 18 binding protein)
- SERPINB13 (serpin family B member 13)

Decreased expression (51):
RPS4Y1, ZNF550, ZNF710, BIRC2, HTR5A, OXA1L, PFKL, DIO2, FOXN3-AS2, FES, ATP2A1, ELAC1, SLC26A4, FBXO40, SPHK2, MYH2, PRMT5, SDR39U1, PTTG2, MYF6, RBMXL2, PPFIA2, KRT35, BTBD1, PRL,
MYH6, CASQ1, TRDN, PRKY, PDHX, CDADC1, PSMB5, EIF4G1, CCDC86, TPM3, PYGM, COG7, VAMP5, KDM5D, GABRA1, TJP2, USP9Y, CFAP74, CNTRL, ZNF133, METTL17, ZNF384, TCAP, CTNNA2, CCR3,
CXCR6
